Gene set: Mt1G Luhmes Sensitive Neurotoxicity GSE150005 4
Species: Homo sapiens
Database: Enrichr library RNAseq Automatic GEO Signatures Human
Study: GSE150005
Set type: genes differentially expressed between conditions of a GEO RNA-seq study

Up-regulated or higher (250):
ADGRB2, HSPA1B, FAT1, LRRC10B, LDLRAD4, CACNA2D1, CXCR4, TNNT1, HSPD1, DCBLD1, EIF4G3, CRIM1, GOLGA8A, CCND2, IQSEC3, IFITM1, ME1, ABCB6, RAPGEFL1, PKDCC, CDKN1A, HSPH1, CELF5, MT1G, GREB1L,
SHMT2, KIRREL1, PI4KAP1, CIART, SLC1A5, MPZ, DHRS2, PSAT1, ASNS, ADGRL2, ATP8B3, PLEKHG4, MTHFD2, MAN1A1, NQO1, GALNT4, CHORDC1, RECQL4, RP11-1212A22.4, ANKHD1-EIF4EBP3, CACNA1H, UNC5C, PIR, SLC2A1, PHGDH,
ATF3, SLC7A11, LUC7L, MGAT5, BCAT1, RAB11FIP2, MT1X, KDM3A, SLC5A3, VEGFA, DOCK10, SDC1, HMOX1, PHLDA1, FRK, WSB1, HSP90AA1, DDIT3, PRSS56, HMGCS1, CBS, INHBE, MT1B, RBM5, IGFBP5,
FBLN2, RIMS3, ATP1A2, HSPA8, MT2A, CCNL2, TLX2, EPHA4, RP11-701H24.9, CNN2, SLC16A3, BNIP3, PKNOX2, PRAME, CNBP, CDH12, KCNJ4, ABHD3, TRIM71, ELFN2, TRIB3, HK2, COL23A1, ARK2C, PLXNA2,
AUTS2, SLX1B, CEBPB, MT1H, CARS1, SH2B3, YARS1, NEUROD1, IARS1, NRP1, HPCA, PCK2, ELMO1, EML5, EPS15, EP400P1, ARHGEF16, BACH2, WASH5P, MT1M, NEK7, B4GALNT4, TMEM176A, FRMD6, ZBTB7C,
KCNJ6, ZNF521, FOXP2, ADM2, STC2, ENC1, NPIPB9, P4HA1, FRAS1, MARCHF1, FKBP4, EYA1, XPOT, HMCN2, KCNH3, CHAC1, SLC30A2, SLC7A1, MT1A, HSPB1, SYT4, NPTXR, GARS1, CLK1, PDZD2,
RP11-434D12.1, HERC2P2, TMEM132B, IQCN, ADCYAP1R1, RP11-1212A22.1, ARGLU1, LMO3, HSPA6, MT1JP, RP11-603J24.9, MT1L, FGFR3, ZCCHC24, ENGASE, VSTM2L, MT1F, PLXND1, EMP2, RP11-958N24.1, NHLH1, OGT, UNC5B, PPP1R10, TRIM66,
CPT1A, SRXN1, BAHCC1, PLXNA1, MAFG, WARS1, NID1, SYNM, TBC1D32, PFKFB3, GABRD, RP11-1280N14.3, FLNC, GRIK3, ATF5, CCDC88B, PTPRU, CXXC4, ALDH1L2, CACNA1G, OGA, SMIM11, SLC3A2, TMEM130, RIMBP2,
A2M, TIA1, LYPD1, MT1E, KCNT2, TTC8, AK4, HR, PLCXD1, TARBP1, SLC1A4, RGS4, AC138969.4, DDR2, VGF, SLCO4A1, MARS1, HSPE1, HSPA4L, GPT2, SERPINH1, DDIT4, LRRC4B, GALNT9, SLC30A1,
PSPH, PDK1, AHSA1, PKD1, LAMA5, CSRP2, PSD, AGER, C2CD4C, TSC22D3, MCC, LGALS1, AL772307.1, SLC7A5, GDF15, HSP90AB1, CRLF1, SUMO3, AARS1, FGF11, SESN2, PLPP2, L1CAM, TFRC, ZNF83

Down-regulated or lower (250):
UBC, PGM2L1, GPR153, ST8SIA4, NKAIN1, MALT1, TMOD2, TWF2, ALCAM, ACAT2, PPP1R14B, SLC9A9, COPG2, FIG4, SEZ6L, PINK1, TPGS2, MIMS2, HEBP2, OSTF1, TBCB, TUBB3, ABHD16A, SNCA, TRAPPC4,
TMEM160, IDH1, HPGD, MANEAL, TSEN34, MT-CO3, ATL1, APBA1, VAV2, EIF4B, UROD, H4C14, PLPPR1, PHB1, RALBP1, AC037459.4, FBXL5, HECW1, IGFBPL1, PAPSS1, NDNF, RGS10, H4C11, NDUFV3, SEPTIN5,
PSG2, GFOD2, DNER, SNX30, RP11-335G20.7, GTF2IP4, ATP6V0D1, PAK5, CLDN4, GNG2, NCAPG2, PYGL, TSG101, SRGAP1, RP11-1305N21.3, RITA1, H2AC25, PITPNC1, FRMPD2, PWP1, H1-10, MT-ATP6, ANKHD1, FUCA1, DSG2,
NT5C3B, TAGLN3, TXNDC16, HADHA, RASSF2, MT-CO1, MTRNR2L1, CREB3, KCNMB4, TNC, DPYSL3, DCX, DNAJC25-GNG10, CACNB3, PAPPA, COX6A1, NDUFB11, PADI2, ERAP1, RMND1, EEF1A1, SAMHD1, ZNF704, MICU1, YBX1,
DOP1B, IGBP1, TUBA1B, MPZL1, MPC2, TUBB2B, MYO1B, H2AC20, CTNNB1, CAMK4, GLUD1, KLHDC3, RPL15, ASL, HSD17B11, PPP4C, RMC1, PYGB, MAPK8IP1, CLIC1, SCN3B, RP11-49P4.7, BPNT1, MSX1, TUBA1A,
STX12, AC074141.1, SLC39A10, MYO9A, NONO, KCNIP2, CAMKK2, PAM, TMEM178B, RUNDC3B, GFPT1, TUBB, NRN1, LNPEP, XPNPEP1, ARHGAP21, DYNC1I2, SF3B5, WSCD2, RAB31, CARHSP1, PLCD1, GYPC, XPR1, CDH2,
MTRNR2L6, ACSL1, CHST2, CD47, GDPD5, WLS, ATP2B4, TSR3, SMIM11B, CHMP3, PTDSS1, TAPT1, EEF1G, DPYSL5, METTL9, TUBA1C, ZDHHC14, CDS2, RPRM, RP11-134F2.8, DCTN2, CAPN5, KLHL35, KIAA0930, FAM124A,
CDKN2D, KRT33B, DCBLD2, RP5-850E9.3, RPL12, FZR1, EIF3E, ZFP64, MTURN, CPNE3, CTNNA1, CNTN1, TIMP2, CASP3, MT-CYB, CH507-9B2.1, SIRT2, RBBP9, GON4L, COMMD9, GABARAP, AGAP1, MT-ND3, TP53INP2, SP100,
UNC5D, DTNA, DDAH1, NCK2, PKIA, RNF130, IFT57, AKR7A2, CS, VAV3, MTRNR2L11, SMAP1, GPR161, EIF3C, SRP9P1, TUBB2A, PACC1, INO80B, EDIL3, DHRS7, RPL19, OPTN, RPS2, EID2, NBEA,
RPL3, PPOX, SLC37A1, EIF4A1, FBXL2, MT-ND1, STRBP, HGSNAT, NELL2, PIK3R2, SLC39A6, RHOC, EIF3D, VPS51, CEMIP2, ESYT1, TSPAN13, FAXC, EPB41L3, AP2B1, SFT2D2, MTRNR2L10, RIMKLB, MTRNR2L8, AKR1C1
